Gene set: LJP009 A375 24H-KIN001-055-10
Species: Homo sapiens
Database: Enrichr library LINCS L1000 Chem Pert
Set type: genes differentially expressed after treatment with a drug or compound
Resource: https://clue.io/

Up-regulated or higher (47):
- COX7A1 (cytochrome c oxidase subunit 7A1)
- TFF1 (trefoil factor 1)
- PER2 (period circadian regulator 2)
- PCK2 (phosphoenolpyruvate carboxykinase 2, mitochondrial)
- SYNJ2 (synaptojanin 2)
- FZD7 (frizzled class receptor 7)
- SRC (SRC proto-oncogene, non-receptor tyrosine kinase)
- S100P (S100 calcium binding protein P)
- SLC7A11 (solute carrier family 7 member 11)
- FABP5 (fatty acid binding protein 5)
- PHGDH (phosphoglycerate dehydrogenase)
- MAPKAPK2 (MAPK activated protein kinase 2)
- ASNS (asparagine synthetase (glutamine-hydrolyzing))
- TARP (TCR gamma alternate reading frame protein)
- PALLD (palladin, cytoskeletal associated protein)
- CREB3L1 (cAMP responsive element binding protein 3 like 1)
- AKR1B1 (aldo-keto reductase family 1 member B)
- AZGP1 (alpha-2-glycoprotein 1, zinc-binding)
- MOK (MOK protein kinase)
- HMOX1 (heme oxygenase 1)
- SMOX (spermine oxidase)
- MAFF (MAF bZIP transcription factor F)
- TRBC1 (T cell receptor beta constant 1)
- FKBP11 (FKBP prolyl isomerase 11)
- CEMIP (cell migration inducing hyaluronidase 1)
- TRD (T cell receptor delta locus)
- H1-0 (H1.0 linker histone)
- PYCR1 (pyrroline-5-carboxylate reductase 1)
- CSTA (cystatin A)
- GLRX (glutaredoxin)
- CHST2 (carbohydrate sulfotransferase 2)
- NQO1 (NAD(P)H quinone dehydrogenase 1)
- IGLV3-19 (immunoglobulin lambda variable 3-19)
- PSAT1 (phosphoserine aminotransferase 1)
- TSPO (translocator protein)
- IGKV4-1 (immunoglobulin kappa variable 4-1)
- IGL (immunoglobulin lambda locus)
- EMP1 (epithelial membrane protein 1)
- HLA-DQA1 (major histocompatibility complex, class II, DQ alpha 1)
- YARS1 (tyrosyl-tRNA synthetase 1)
- DEPP1 (DEPP autophagy regulator 1)
- AKR1C3 (aldo-keto reductase family 1 member C3)
- ASS1 (argininosuccinate synthase 1)
- XIST (X inactive specific transcript)
- SLC4A4 (solute carrier family 4 member 4)
- NID2 (nidogen 2)
- CCL4 (C-C motif chemokine ligand 4)

Down-regulated or lower (25):
PLK2, MARCKS, HSPH1, DDX3Y, F13A1, FABP7, TACSTD2, IL13RA2, ODC1, GOLGA8A, IGF1, FBXO21, MELK, CD93, GULP1, ZFP36L2, PCP4, PAEP, ALDOC, QPRT, SORL1, HMGCS1, CADM1, MAN1A1, GPM6B
